Mrna Sequencing L02 Cells GSE160745 1
Homo sapiens, Enrichr library RNAseq Automatic GEO Signatures Human

Study: GSE160745
Set type: genes differentially expressed between conditions of a GEO RNA-seq study

Up-regulated or higher (250):
ABHD4, AC010970.2, AC098614.2, ACOX3, ACTC1, ADAMTS7P1, ADAP2, ADGRL1, ADM2, ADRA1B, AFF3, AK4, ALPK2, ANK2, ANKRD2, APC2, APOC1, ARHGAP31, ARHGEF25, ARMC9, ASNS, ATL1, ATP6V0A4, ATP6V1H, ATP8B3,
AXL, AZIN2, B4GALNT4, BBS5, BCAS4, BCL6B, BMF, C3orf18, CA9, CABLES1, CALHM6, CATIP, CAV1, CAV2, CBR3, CBS, CCDC127, CCDC25, CCDC3, CERS1, CERS4, CES3, CFAP298, CGNL1, CH507-9B2.5,
CHCHD7, CHMP7, CLCNKB, CLPTM1L, CLSTN2, CMB9-22P13.1, CMTM3, COL18A1, CPVL, CPZ, CRYAB, CSDC2, CTF1, CTSB, CUEDC1, CYP4F29P, DAB2, DBNDD2, DCN, DEPTOR, DYRK4, EDIL3, EEPD1, EFEMP1, ELOVL6,
ENO3, EPHB2, FABP5, FABP5P7, FAM135B, FAM13C, FAM171A2, FAM231D, FAM50B, FBXL19, FBXO25, FDFT1, FGD1, FGFBP1, FN1, FOXS1, FRMPD4, FSD1, FST, FTCD, GAA, GAMT, GAREM2, GNAL, GNG4,
GPC4, GPR173, GPR68, GPT2, GSDMD, GTF2E2, GXYLT2, HEY1, HMGN1, HOGA1, HOMER2, HSF2BP, HTR1D, HUNK, HYLS1, IDH2, IGFBP3, IGFBP4, IGHA1, IRX5, JAG2, JPH3, KCND3, KCNJ5-AS1, KIF3C,
KPNA7, LARGE2, LCN10, LEFTY2, LOC102724560, LOXL2, LRRC20, LRRC24, LRRC3, MAMDC2, MCOLN2, MFNG, MLC1, MMP11, MMP13, MT1E, MUC3A, MXRA7, MYH1, MYH2, NEIL2, NFIX, NOG, NPR3, NRG1,
NT5M, NUDT13, OGDHL, OLFML1, OLFML2B, ORAI3, P2RX4, P3H2, P3H3, PADI3, PALM3, PARD3B, PCOLCE2, PDE2A, PDGFB, PDLIM2, PDZD4, PGM5, PHGDH, PID1, PLAC8, PLBD1, PLEKHG4B, PLEKHO2, PLPP7,
PMCH, PNCK, PNMA6A, POPDC3, POU2AF2, PPP3CC, PRMT2, PROCR, PRPF40B, PRR5L, PRSS56, PTK2B, PXDC1, RAB7B, RASGRP3, RASL10B, RBM20, RBPMS2, RFLNB, RND2, RP11-263F14.3, RP13-726E6.2, RSPO3, RWDD2B, SCARA3,
SDC2, SEMA3G, SEMA6B, SIK1, SIM2, SLC25A29, SLC25A42, SLC2A3, SLC2A4, SLC43A1, SLC46A3, SMARCA1, SMIM10, SMKR1, SNX21, SOCS2, SORBS3, SORT1, SPATC1L, SPINT1, ST6GALNAC6, SVEP1, SYNGR1, TBKBP1, TCF4,
TERT, TGFBI, THBS3, TINAGL1, TLE4, TMCC2, TMEM255B, TMEM265, TNFRSF10C, TNNC1, TNNT2, TOGARAM2, TRABD2A, TRIML2, TRPM2, TTC9, USP2, VPS37D, WASHC2EP, XRCC3, XYLT2, ZNF488, ZNF629, ZNF747, ZNF827

Down-regulated or lower (250):
EPHA2, ARHGAP26, RNF112, IL4R, KCNJ18, RNF24, PSMB9, MUC5B, IL6, NEO1, ELOVL3, TNFSF14, PLCH2, AOC2, CD83, PCDHB14, CXCL8, UBD, DUSP4, LYPD8, MSLNL, CRACDL, CLDN1, PTPRU, OAS1,
KLF5, C4orf50, SLC16A6, XYLT1, RP11-347C12.3, SPTLC3, ZNF641, CHRM4, RIMKLB, SUSD2, MAFF, PLEKHH1, NT5E, SHANK3, NPTX1, CEBPA, ITGB4, PPARG, CDH5, RP11-443P15.2, ABCC3, RORC, THRB, MUC13, MPZL2,
BICDL1, NFATC2IP, IGFN1, HES1, DUSP9, RPL13AP20, CGA, THBD, MYRF, TAP1, PTGFRN, BIRC3, C3, STING1, ZNF503, MAMLD1, GGA2, HNF1B, MST1R, TENT5C, ENTREP1, OSBP2, SCARA5, NTSR1, LRRC38,
HES2, CXCL2, TBC1D2, PZP2P, DLX3, PAQR5, TNFRSF21, NOTCH3, UNC5B, EFR3B, ABCC2, OTUD1, CXCR4, IER3, CYP1A1, CACNA1H, PDE9A, USH1C, SH3GL2, MAOB, ETV1, TCN2, GALNT9, C1orf21, GRAMD1C,
SERPINB8, REEP1, TRIM2, PLCL2, MAML3, FBXW10, SERTAD4, TSPAN9, SERPINB7, LRRK1, ABCG2, COL17A1, EPS8L3, UST, EHF, FAM111A, AKR1E2, KCNJ2, LRATD2, AGPAT3, ID2, STEAP4, ACSM3, AC234582.1, BMP6,
UBASH3B, SLCO2B1, MAP4K4, MEOX1, CYP2E1, MUC5AC, HHLA2, RP11-156P1.2, SLC6A17, AHRR, ICAM1, ST8SIA5, C4BPA, SLC45A2, MSRB3, THEM5, DUSP6, DLX2, PCDHB13, SLC1A1, DUSP5, SPINK5, RASSF5, PITPNC1, MGLL,
ARK2C, COL1A1, KCNJ12, BMERB1, ABCC8, CH507-42P11.8, ADAMTSL4, GLI3, FZD4, PRR15, CYP27C1, AREG, VTN, NPAS2, PLXNA2, C11orf86, SERPINB5, RHOU, GCNT3, BMP2, GJB3, MAL2, LYPD3, HKDC1, ALOX12B,
MGAT4C, PLCH1, SDR16C5, SYTL5, CELF2, PTGS2, IGF2BP2, ADAMTS15, PLXDC2, PDK4, ARMCX2, SPRY4, PLEKHA6, ANO3, MUC16, LRG1, SELENOP, RIPK4, SLC22A3, MMD, ETV5, SERPINE2, TGM2, CREG2, CD177,
NCCRP1, NOSTRIN, DTX4, PHLDA1, SNED1, ANGPTL4, PRDM1, FYN, THSD4, LMTK1, GRAMD2A, AIPL1, ALS2CL, SRGN, GYG2, ZBTB7C, RAET1E, FOXN4, RNF125, SCART1, TMPRSS3, LILRA6, AOC3, MMP28, DRGX,
SH3RF3, DRAM1, C1orf226, PLLP, RP5-994D16.11, TNS4, NRP1, CLEC2B, NECTIN4, STMN3, SH3TC2, TMEM178B, SHC3, CYFIP2, CHST2, DOCK8, CHRD, SPNS2, CREB3L3, TNFAIP2, TFPI2, SP5, MALL, B3GNT3, SORCS2
